Set: CPC017 A549 24H-piplartine-10.0
Species: Homo sapiens
Database: Enrichr library LINCS L1000 Chem Pert
Set type: genes differentially expressed after treatment with a drug or compound
Resource: https://clue.io/

Up-regulated or higher (162):
BBX, CCND3, RFPL2, NREP, BSPRY, ITGA2B, GTF2E2, REX1BD, CEP104, DDX31, GPAA1, FAM234B, P4HA2, CD44, JAK3, YME1L1, HLF, NR0B1, NPTN, AGRN, SLC3A2, UBQLN2, COQ8B, CD40, ARHGAP33,
ZNF407, SH3BP5, AKAP8L, MAP3K3, DICER1, MAP3K7, PPP1CC, ATXN10, CLCN4, BFSP2, SUV39H1, KRT34, MIS18A, HCG4, APOE, LAMP2, OTOF, RNF167, ODR4, IDS, EN1, LSM14A, LIMCH1, CACNA1B, AAGAB,
KLHL26, RHOV, TAOK1, KIRREL1, ITGA5, CASP1, HDGFL3, CA6, AURKA, ARHGAP35, C5, ARID4B, BEX4, MBNL1, AKR1B1, PRNP, HNF4G, C11orf71, ANKRA2, DPYSL4, SYNRG, CBX3, PTK2B, JPT2, ADAMTS8,
HCG4B, ATP9B, ANXA4, BAP1, PLXNB2, SNTB2, ARPC2, ABRAXAS2, ALAD, CCL25, TMEM97, IL16, HFE, MSX1, MLNR, DNAI2, PKLR, TAF4, PLXDC1, LAP3, KIF5C, PAGR1, ADAM23, BRD3OS, HUNK,
VWA7, CCKBR, PHGDH, AP2S1, IKBKB, PTPRF, SOS2, ARG2, FOSL2, PRPF18, PTMA, MPIG6B, BCL6, DDX23, LOC644450, TLCD3A, SEC61A2, DR1, REEP5, QTGAL, IRS4, HLTF, FOXC2, NPAS1, RAD51C,
BDH2, HSD17B11, LOX, PNOC, GOSR1, DCTD, PHKB, C2orf68, EDEM3, ATP11A, RFX1, EED, CCDC59, NR0B2, ADRA1A, SPPL2B, HEMK1, FBXL12, ENTPD4, FNBP1, FSTL3, SHTN1, RER1, CCR9, NPRL3,
HUS1, NR4A2, IKBKE, ATOSB, SLC29A1, APEH, CALM3, HNRNPAB, GATA1, PRCP, TLL2, MNAT1

Down-regulated or lower (134):
CD47, EFHD1, GAR1, GCAT, KAZN, AMH, CUL9, CRB1, ADGRB3, CLEC5A, IARS2, USP14, ATN1, DSP, ERG, CTAG2, PAICS, CD44, LRRC41, BET1, AXIN1, COX7B, CDS1, ATP2A3, ELAVL4,
DAXX, LAMA3, BMP6, ASCC3, ARTN, ATP6V1D, ASB1, DKK3, C14orf93, BLMH, ALDOB, FDPS, FZD7, TSKU, BCAR3, CHL1, ZNF232, PROS1, PRKACA, DNAH3, ADAMTS9, FGFR1, NRAS, DOCK9, ELAVL1,
CD86, PGM1, LINC00574, CALM3, FYN, CLUL1, PRKACB, ANK2, CAPNS1, PRKAR1B, EYA2, ITGA8, B3GALT1, APAF1, BTG2, OXSM, CD3E, DEGS1, COPS8, CAPRIN1, SLF2, BMPR1B, CCDC33, CHN2, PIK3C2B,
ELK4, COPB2, ADAM5, CHD3, ADAR, FOXD2, CASKIN2, BCAT1, TXNL4B, EPS8L2, ELMO1, BRCA2, COPS7B, PRPF4, EIF4G1, EVA1B, FAM149A, MSH6, ACTR3, AKT1, FMO2, CD164, ZNF83, ATF4, ALMS1,
RPS6KA1, GALNT1, AASDHPPT, CFLAR, ALPG, SLC25A46, PARP2, CDC27, STAT5B, EPHA4, ADAM3A, MISP, POP4, APBB2, AGPAT4, GRB14, GPRASP3, DMPK, GAPDH, RNMT, JMJD6, PUM2, DYNLL1, CD209, ZNF821,
DFFB, CD33, HILPDA, DLGAP1, CASP2, CSTF1, COX7A2, CARTPT, CCL18
